FREY1
Homo sapiens, Harmonizome dataset CM4AI KOLF21J CRISPRi Gene Perturbation Atlas

Frey regulator of sperm-oocyte fusion 1 (NCBI Entrez Gene Database, 143678)

Set type: gene perturbation
Association: gene-gene perturbation associations by differential expression of gene A following perturbation of gene B
Measurement: gene expression by RNA-seq

Increased expression (241):
VIT, CFAP74, CD96, SRMS, SLC6A1, ACTG2, SDR9C7, NANOS3, CX3CL1, NXPH3, CD160, CD274, NDRG1, PLVAP, C1orf87, PCDHB10, TLE6, IFIT2, CCIN, ZNF436, CD300LG, NKX3-2, ERAS, HBA2, PCDHB6,
PRODH2, NCKAP1L, GNAT3, CRH, CPB2, RLN1, F2, TRIM47, CX3CR1, S100A1, MISP, OR52E8, SLC23A3, MFAP4, RUNDC3A, TCHH, CDKN2B, LRRC55, HBA1, MTTP, PTH2, NFAM1, GABRA4, ZNF441, BRICD5,
SCPPPQ1, ST6GALNAC2, ZG16, STMN4, SPRR2E, FAM220A, RSPH4A, APOBEC3H, ADRB3, NHLH1, ZNF705B, HAO2, NFIX, GOLGA6L7, LY6S, FAM240C, WASL-DT, GNG5B, GSTT4, CFAP157, PIERCE2, G6PC1, SMIM41, H3-5, HTR3E,
ABCA9, SPDYC, MYOT, TPTE, NHLRC4, HAPLN2, GGACT, ANXA10, CHRD, ITK, CLDN5, GJD2, CACNG2, NR0B1, OSTN, WDR93, SOAT2, ABCB11, ASIC3, GDF7, GPR85, IL1R1, C7orf57, UTS2, CLDN9,
HBM, POU3F3, WFDC1, SPATA3, APOC2, TRIM50, TTC9B, SHISA8, OR52K1, ISL2, TEKT1, DHH, CXCR4, BTNL9, KLHL6, CLEC4G, KIF4B, DYTN, HS3ST6, FNDC9, FNDC8, TCEA3, ERICH3, CST4, EBLN1,
P2RX1, FBXO47, GTF2A1L, RGS8, CSF1R, RAB27B, MYLK2, RBBP8NL, MSMP, TSPAN16, CPN2, SFTA2, TEX26, HIGD2B, DND1, CA5A, C20orf144, GABRD, KLK4, MSR1, EPHA10, AMN, ANKRD53, PRSS38, IP6K3,
SLC6A20, MB, POTEI, VTCN1, PXT1, CYSRT1, MMP3, GPBAR1, NR2F1, IRX5, ZC3H11B, LPA, SLC38A11, ADAM20, FRMPD2, LEP, PSMA8, TAS2R19, CARNS1, PTGS2, TSHZ1, MRC1, MST1, LOC105378220, ITIH6,
MS4A12, C2orf78, FAM86B2, CRTC1, MAPK15, C5, DSCAM, LRP11, ZNF551, SYN3, CD9, RNF145, MCPH1, ATP6V1E1, LARS2, NCOA2, PTPRT, SNRPA1, FAM133B, TSC1, NACC2, SMC6, RAB28, RBM43, CENPA,
MEI4, GPR183, R3HCC1, UCMA, FAM167A, PRRT1, TMEM204, DDX49, CEP76, HAPSTR1, PILRB, METTL22, MEGF10, ETFB, UVRAG, NXPE3, MGAT4A, TAF6L, GGT7, PPP1R12A, CNTNAP1, POLA2, VWC2, ZNF841, ZCCHC7,
SLC47A1, ANGPT4, SLC16A13, MYO16, HPD, SEMA4F, HLA-F, COL4A1, PLEKHJ1, AHCYL1, RAB1B, SAMSN1, EXOC7, BRWD1, SRPK1, OLA1

Decreased expression (104):
- ITPRID1 (ITPR interacting domain containing 1)
- TUT1 (terminal uridylyl transferase 1, U6 snRNA-specific)
- SPOCD1 (SPOC domain containing 1)
- MUSK (muscle associated receptor tyrosine kinase)
- ALPK2 (alpha kinase 2)
- DNAAF19 (dynein axonemal assembly factor 19)
- B3GNT8 (UDP-GlcNAc:betaGal beta-1,3-N-acetylglucosaminyltransferase 8)
- DENND6B (DENN domain containing 6B)
- GSTT2 (glutathione S-transferase theta 2 (gene/pseudogene))
- ZNF804A (zinc finger protein 804A)
- RNASE1 (ribonuclease A family member 1, pancreatic)
- DHRS2 (dehydrogenase/reductase 2)
- SSPN (sarcospan)
- GLB1L (galactosidase beta 1 like)
- C5orf47 (chromosome 5 open reading frame 47)
- TNNI3 (troponin I3, cardiac type)
- PCDHB9 (protocadherin beta 9)
- CPLANE2 (ciliogenesis and planar polarity effector complex subunit 2)
- TRAPPC14 (trafficking protein particle complex subunit 14)
- TTLL13 (tubulin tyrosine ligase like 13)
- VN1R1 (vomeronasal 1 receptor 1)
- SPATC1 (spermatogenesis and centriole associated 1)
- F5 (coagulation factor V)
- NXPE1 (neurexophilin and PC-esterase domain family member 1)
- PCDHB15 (protocadherin beta 15)
- ZFP28 (ZFP28 zinc finger protein)
- CAPN11 (calpain 11)
- OR2A7 (olfactory receptor family 2 subfamily A member 7)
- TAS2R31 (taste 2 receptor member 31)
- ARHGDIB (Rho GDP dissociation inhibitor beta)
- CYP2A13 (cytochrome P450 family 2 subfamily A member 13)
- KIF12 (kinesin family member 12)
- ART4 (ADP-ribosyltransferase 4 (inactive) (Dombrock blood group))
- RASA4 (RAS p21 protein activator 4)
- ZMYND12 (zinc finger MYND-type containing 12)
- GLIPR1 (GLI pathogenesis related 1)
- ZFP92 (ZFP92 zinc finger protein)
- PPP1R14D (protein phosphatase 1 regulatory inhibitor subunit 14D)
- MAB21L1 (mab-21 like 1)
- FBP1 (fructose-bisphosphatase 1)
- NTNG2 (netrin G2)
- LRRC43 (leucine rich repeat containing 43)
- LIPG (lipase G, endothelial type)
- TTC9 (tetratricopeptide repeat domain 9)
- RFX5 (regulatory factor X5)
- KYAT1 (kynurenine aminotransferase 1)
- SCAMP2 (secretory carrier membrane protein 2)
- CCDC160 (coiled-coil domain containing 160)
- RAC1 (Rac family small GTPase 1)
- SPCS2 (signal peptidase complex subunit 2)
- TAF1C (TATA-box binding protein associated factor, RNA polymerase I subunit C)
- MYH10 (myosin heavy chain 10)
- ZNF878 (zinc finger protein 878)
- NBPF14 (NBPF member 14)
- PLCXD2 (phosphatidylinositol specific phospholipase C X domain containing 2)
- ZBTB7C (zinc finger and BTB domain containing 7C)
- CAPN1 (calpain 1)
- GJD3 (gap junction protein delta 3)
- RP1L1 (RP1 like 1)
- CA3 (carbonic anhydrase 3)
- GDAP1 (ganglioside induced differentiation associated protein 1)
- ENPP4 (ectonucleotide pyrophosphatase/phosphodiesterase 4)
- HNRNPUL2 (heterogeneous nuclear ribonucleoprotein U like 2)
- CUBN (cubilin)
- DTWD1 (DTW motif tRNA-uridine aminocarboxypropyltransferase 1)
- MED19 (mediator complex subunit 19)
- ATMIN (ATM interactor)
- MED20 (mediator complex subunit 20)
- PPM1E (protein phosphatase, Mg2+/Mn2+ dependent 1E)
- WDR54 (WD repeat domain 54)
- ZNF248 (zinc finger protein 248)
- KCNE5 (potassium voltage-gated channel subfamily E regulatory subunit 5)
- FBXL19 (F-box and leucine rich repeat protein 19)
- PCDHA1 (protocadherin alpha 1)
- LYST (lysosomal trafficking regulator)
- PHYHIP (phytanoyl-CoA 2-hydroxylase interacting protein)
- CYP46A1 (cytochrome P450 family 46 subfamily A member 1)
- GPR135 (G protein-coupled receptor 135)
- FZD4 (frizzled class receptor 4)
- NGDN (neuroguidin)
- ARHGAP18 (Rho GTPase activating protein 18)
- GRIK1 (glutamate ionotropic receptor kainate type subunit 1)
- ZNF326 (zinc finger protein 326)
- SLC35E4 (solute carrier family 35 member E4)
- ERLEC1 (endoplasmic reticulum lectin 1)
- LYAR (Ly1 antibody reactive)
- GINS2 (GINS complex subunit 2)
- FOXN2 (forkhead box N2)
- GADD45A (growth arrest and DNA damage inducible alpha)
- AKAP7 (A-kinase anchoring protein 7)
- B3GALT4 (beta-1,3-galactosyltransferase 4)
- CACYBP (calcyclin binding protein)
- MAPK8IP3 (mitogen-activated protein kinase 8 interacting protein 3)
- UPF3A (UPF3A regulator of nonsense mediated mRNA decay)
- AMOT (angiomotin)
- PILRA (paired immunoglobin like type 2 receptor alpha)
- SLCO1A2 (solute carrier organic anion transporter family member 1A2)
- KCTD6 (potassium channel tetramerization domain containing 6)
- FECH (ferrochelatase)
- RPRD1B (regulation of nuclear pre-mRNA domain containing 1B)
- EIF2S1 (eukaryotic translation initiation factor 2 subunit alpha)
- S100A4 (S100 calcium binding protein A4)
- ZNF485 (zinc finger protein 485)
- PRKCG (protein kinase C gamma)
